Set: CPC006 MCF7 24H-tw 37-10.0
Species: Homo sapiens
Database: Enrichr library LINCS L1000 Chem Pert
Set type: genes differentially expressed after treatment with a drug or compound
Resource: https://clue.io/

Up-regulated or higher (219):
CD300A DDB2 CCDC40 INHBE CNPPD1 SLC25A13 CELF3 ERAL1 DCAF11 ATP2B1 ITGB1 CBX3 BRAP CFH HIP1R C2CD2L CD244 ARHGEF3 DDB1 CRY2 APMAP COPZ2 TENT4A AP2S1 EPOR
AMACR CD40 HDGFL3 TMEM230 NOX4 HEMK1 STXBP1 TANK ALDH3A2 C2CD5 PTN HUS1 FAM13B CDHR1 FOXL1 KAT6A BAG4 CDC14B CDC42EP4 ABCA1 ZWINT ADCY2 ADAM10 GHR ARHGAP35
EPS8L2 ZXDB CACNG4 TIPARP ADCYAP1 ITPR1 PAN2 DYNLT1 C19orf53 GOLPH3L JUN IFT122 CEP76 DYNC2LI1 ABI3BP ARID5B APC2 HLA-DRA PRKAG2 SMNDC1 ANP32A FBXL6 CERS4 ASRGL1 LOXL1
DDX18 SYNGR3 PPP6R1 PPARG ARHGAP22 PROS1 ZXDC ABI2 COL1A1 CDKN2D CROCC GOLGA1 SH3BP5 ELAVL2 CST6 HNF4G EN1 SLC2A6 GTF2H3 GPR22 OGFRL1 SYK GAPDH APOE FOXI1
HSD17B11 ELP3 FTSJ1 SORBS3 ARL4A RAC2 ACOX3 AASS GPR107 SMC1A TBC1D1 ESR1 ETV2 RBM15B FOXC2 AK2 PPP1R17 ABCA4 ARHGAP33 HOMER2 ARHGAP19 AMDHD2 KLHL9 CEP164 COLGALT2
EIF3M PSMB8 STIMATE HLF COX16 ERLIN1 TRIM13 ACTG1 JPT2 RAP1GAP PCGF2 PLCE1 GABRB3 OTULINL PDGFRA VWA7 ZC3H7B CNOT1 CEP135 C1QA AKT1 CDC42EP1 SUGCT H2BC21 GADD45B
NKAPD1 ARID5A HIC2 BIRC2 GNL3L ZSCAN5A FBXL12 MVB12B CPD THEMIS2 ENC1 DRD2 PAX4 CELF2 BAP1 ASMTL GRN GUCY1B1 KCNF1 GREM2 CRCP SPAG7 C5 CYP2J2 CHRNA9
FAIM CNR1 ENPP1 SEC63 CDH3 EDDM3B DPM2 KIR2DS5 NR1H2 ENTPD4 PTK2B CCR9 CEP83 PKP3 UBE2C NOP14-AS1 ZWILCH ZSWIM1 MAIP1 F11R ACVR1 ERAP1 AKR1B1 ATP5F1D DCK
CCL25 ITGA4 ABCF2 CBLL1 PTPRC ADH5 GRID2 FOXRED2 LAP3 CCKBR SNCA SND1-IT1 CACNG5 FLJ42627 FSTL3 UBQLN2 RRP8 CALU TCP11L1

Down-regulated or lower (142):
- AAGAB (alpha and gamma adaptin binding protein)
- ACAA1 (acetyl-CoA acyltransferase 1)
- ACTB (actin beta)
- ACTR5 (actin related protein 5)
- ADAM5 (ADAM metallopeptidase domain 5 (pseudogene))
- ADRB1 (adrenoceptor beta 1)
- AGGF1 (angiogenic factor with G-patch and FHA domains 1)
- AGRN (agrin)
- AJAP1 (adherens junctions associated protein 1)
- AMH (anti-Mullerian hormone)
- AMIGO2 (adhesion molecule with Ig like domain 2)
- ANK2 (ankyrin 2)
- ANKRD27 (ankyrin repeat domain 27)
- ANKRD36BP2 (ankyrin repeat domain 36B pseudogene 2)
- APAF1 (apoptotic peptidase activating factor 1)
- APPBP2 (amyloid beta precursor protein binding protein 2)
- ARAP3 (ArfGAP with RhoGAP domain, ankyrin repeat and PH domain 3)
- ARHGDIB (Rho GDP dissociation inhibitor beta)
- ARID1A (AT-rich interaction domain 1A)
- ARL1 (ARF like GTPase 1)
- ARMC8 (armadillo repeat containing 8)
- ARNT (aryl hydrocarbon receptor nuclear translocator)
- ASB1 (ankyrin repeat and SOCS box containing 1)
- ASB8 (ankyrin repeat and SOCS box containing 8)
- ATF7IP (activating transcription factor 7 interacting protein)
- ATP2A3 (ATPase sarcoplasmic/endoplasmic reticulum Ca2+ transporting 3)
- ATP5MJ (ATP synthase membrane subunit j)
- ATP5PB (ATP synthase peripheral stalk-membrane subunit b)
- ATP6V1D (ATPase H+ transporting V1 subunit D)
- ATP8B2 (ATPase phospholipid transporting 8B2)
- ATP8B4 (ATPase phospholipid transporting 8B4 (putative))
- BABAM2 (BRISC and BRCA1 A complex member 2)
- BAD (BCL2 associated agonist of cell death)
- BCAR3 (BCAR3 adaptor protein, NSP family member)
- BCL6 (BCL6 transcription repressor)
- BTN3A1 (butyrophilin subfamily 3 member A1)
- CAPNS1 (calpain small subunit 1)
- CASP10 (caspase 10)
- CD320 (CD320 molecule)
- CD47 (CD47 molecule)
- CD84 (CD84 molecule)
- CD86 (CD86 molecule)
- CD93 (CD93 molecule)
- CDH18 (cadherin 18)
- CDKL5 (cyclin dependent kinase like 5)
- CENPA (centromere protein A)
- CHMP2B (charged multivesicular body protein 2B)
- CHST3 (carbohydrate sulfotransferase 3)
- CIC (capicua transcriptional repressor)
- CLEC16A (C-type lectin domain containing 16A)
- CMA1 (chymase 1)
- CMPK1 (cytidine/uridine monophosphate kinase 1)
- CNIH1 (cornichon family member 1)
- CNN3 (calponin 3)
- CNOT3 (CCR4-NOT transcription complex subunit 3)
- CNOT8 (CCR4-NOT transcription complex subunit 8)
- COA1 (cytochrome c oxidase assembly factor 1)
- COL4A6 (collagen type IV alpha 6 chain)
- COL5A1 (collagen type V alpha 1 chain)
- COPB2 (coat protein complex I subunit beta 2)
- CPNE3 (copine 3)
- CPNE6 (copine 6)
- CPOX (coproporphyrinogen oxidase)
- CYLD (CYLD lysine 63 deubiquitinase)
- CYP3A43 (cytochrome P450 family 3 subfamily A member 43)
- DAXX (death domain associated protein)
- DBN1 (drebrin 1)
- DEGS1 (delta 4-desaturase, sphingolipid 1)
- DLX4 (distal-less homeobox 4)
- DMP1 (dentin matrix acidic phosphoprotein 1)
- EED (embryonic ectoderm development)
- EGFR (epidermal growth factor receptor)
- EID1 (EP300 interacting inhibitor of differentiation 1)
- ELMO1 (engulfment and cell motility 1)
- ENOPH1 (enolase-phosphatase 1)
- EVA1B (eva-1 homolog B)
- FERMT2 (FERM domain containing kindlin 2)
- FGF18 (fibroblast growth factor 18)
- FGFR2 (fibroblast growth factor receptor 2)
- FLAD1 (flavin adenine dinucleotide synthetase 1)
- FLJ11292
- FXYD3 (FXYD domain containing ion transport regulator 3)
- FYN (FYN proto-oncogene, Src family tyrosine kinase)
- GAS7 (growth arrest specific 7)
- GFI1B (growth factor independent 1B transcriptional repressor)
- GNA12 (G protein subunit alpha 12)
- GPATCH3 (G-patch domain containing 3)
- GPD2 (glycerol-3-phosphate dehydrogenase 2)
- GPLD1 (glycosylphosphatidylinositol specific phospholipase D1)
- GPR25 (G protein-coupled receptor 25)
- GPX7 (glutathione peroxidase 7)
- GTF2A1 (general transcription factor IIA subunit 1)
- GUCA2B (guanylate cyclase activator 2B)
- GUCY1A2 (guanylate cyclase 1 soluble subunit alpha 2)
- H2AC8 (H2A clustered histone 8)
- H2AZ2 (H2A.Z variant histone 2)
- H3-3B (H3.3 histone B)
- HROB (homologous recombination factor with OB-fold)
- IFI44L (interferon induced protein 44 like)
- IKBKE (inhibitor of nuclear factor kappa B kinase subunit epsilon)
- IL27RA (interleukin 27 receptor subunit alpha)
- ITGB5 (integrin subunit beta 5)
- KCNJ5 (potassium inwardly rectifying channel subfamily J member 5)
- KIFBP (kinesin family binding protein)
- KPLCE (KPRP N-terminal and LCE C-terminal like protein)
- KRTAP9-9 (keratin associated protein 9-9)
- KSR1 (kinase suppressor of ras 1)
- LSR (lipolysis stimulated lipoprotein receptor)
- MAPKAPK2 (MAPK activated protein kinase 2)
- MELK (maternal embryonic leucine zipper kinase)
- MSH6 (mutS homolog 6)
- MYL9 (myosin light chain 9)
- NENF (neudesin neurotrophic factor)
- NR0B1 (nuclear receptor subfamily 0 group B member 1)
- NR0B2 (nuclear receptor subfamily 0 group B member 2)
- NRAS (NRAS proto-oncogene, GTPase)
- NRSN2 (neurensin 2)
- NRTN (neurturin)
- OXCT1 (3-oxoacid CoA-transferase 1)
- P4HA2 (prolyl 4-hydroxylase subunit alpha 2)
- PCM1 (pericentriolar material 1)
- PEX11A (peroxisomal biogenesis factor 11 alpha)
- PHC1 (polyhomeotic homolog 1)
- PHGDH (phosphoglycerate dehydrogenase)
- PPIB (peptidylprolyl isomerase B)
- PPIC (peptidylprolyl isomerase C)
- PPID (peptidylprolyl isomerase D)
- PRKACA (protein kinase cAMP-activated catalytic subunit alpha)
- PRUNE1 (prune exopolyphosphatase 1)
- RASA1 (RAS p21 protein activator 1)
- RECK (reversion inducing cysteine rich protein with kazal motifs)
- RPN1 (ribophorin I)
- SMARCC1 (SWI/SNF related BAF chromatin remodeling complex subunit C1)
- STAT5B (signal transducer and activator of transcription 5B)
- TAOK2 (TAO kinase 2)
- TFDP1 (transcription factor Dp-1)
- TIMM17B (translocase of inner mitochondrial membrane 17B)
- TJP1 (tight junction protein 1)
- TUBB6 (tubulin beta 6 class V)
- WASF3 (WASP family member 3)
- ZC2HC1C (zinc finger C2HC-type containing 1C)
- ZDHHC6 (zDHHC palmitoyltransferase 6)
